# Dysregulates Neighboring Galnt17 Auts2 GSE132684 3

Organism: Mus musculus
Source: Enrichr library RNAseq Automatic GEO Signatures Mouse
Set type: genes differentially expressed between conditions of a GEO RNA-seq study

Up-regulated or higher (250):
2900026A02Rik, Fbxl16, Igfbp4, Ly6h, Rps13-ps2, Plk2, Ptprn, Arhgef4, Chrm4, Rgs14, Mast3, Shisa7, Pcdh20, Cacnb1, Ephb6, Slit1, Olfml2b, Slc6a17, Lmo4, Rgs4, Fam131a, Kcnab2, Chpf, Dapk1, Fgf13,
Synpo, Kcnv1, Camk2a, Kif5a, Zfp365, Dgat2, Ak5, Tmem151a, Faim2, B3gat1, Gm10359, Gm12671, Jade2, Mtfp1, Chst1, Arhgef17, Cnih2, Kcnq2, Prkar1b, Myo5b, Pcsk2, Icam5, Slc17a7, Rasal1, Mpp2,
Ddn, Robo3, Actr3b, Inf2, Ildr2, Nrgn, Orai2, Pkp2, Elfn2, Creg2, Grhl1, Kifc2, Stk32c, Syt5, Rps6ka4, Prnp, Wipf3, Kcnh3, Rab40b, Gabra5, Sec14l2, Chrm1, Hpcal4, St6galnac5, Kcnip2,
Syt17, Arf3, Epha4, Sowaha, Fam163b, Pde2a, Celf5, Rasd1, mt-Co2, Timp2, Slc7a4, Ncdn, Sgsm2, Dlk2, Neurod6, Lmo3, Kcnf1, Lrrtm1, Hipk4, Map2k1, Adra1d, Lmo7, Clu, Vstm2b, Tmem179,
Neto1, Tnfaip8l3, Snph, Tmem132b, Ankrd45, Ctxnd1, Ptpn5, Aplp1, Faah, Rasgef1a, Khdrbs3, Bok, Adcy2, Pip4k2c, Fhl2, Gng7, Ntsr2, Bhlhe40, Crym, Mmp17, Ksr1, Itm2c, Gpr26, Tbr1, Hrk,
Neurl1a, Gm7336, Enc1, Syt16, Gas2l1, Nsf, Cacng8, Rimbp2, Npy, Sipa1l1, Pnma8a, Cacna1h, Phf24, Kctd4, Ccn3, Rasl11b, Cpe, Necab2, Islr2, Cnih3, Crtac1, Ngef, Cpne6, Cabp7, Acsl5,
Actn2, Mal2, Nell2, Pld3, Arnt2, Mlip, Pde1a, Camkv, Ncald, Kctd13, Lrrtm4, Cbarp, Il34, Kcnb1, Begain, Stx1a, Entrep2, Crocc, Hpca, Galnt16, Foxg1, Agap2, Ptgs2, Cpne4, Stxbp6,
Cck, Clstn2, Mas1, Ptk2b, Clvs2, Stum, Cpne7, Unc5a, Hs3st4, Fibcd1, Kcnj4, Mmd, Caly, Dmtn, Ankrd33b, Fbxo31, Cracdl, Mpped1, Cap2, Prickle2, Susd4, Mical2, Tmem121b, Nrsn1, Stac2,
Slc30a3, Wfs1, Pfkl, Spata2l, Chd5, C2cd2l, Ctxn1, Gaa, Pcdh8, Dbpht2, Bcl11a, Lrfn2, Bcl11b, Cacng3, Cdh9, Limd2, Rin1, Vxn, Plekhg5, Fam81a, Matk, Efna3, Dkk3, Svop, Sertm1,
Psd, Git1, Nsmf, Pcdh1, Rnf157, Septin9, Sprn, Gda, Cx3cl1, Nckipsd, Kalrn, Arhgef25, Nr3c2, C1ql2, D430019H16Rik, Rasgrp1, Pwwp2b, Trpc4, Dact2, Rerg, Anxa11, Camkk1, Pak6, Syn2, Chn1

Down-regulated or lower (250):
Trp53inp1, Dach1, Chpt1, Strn3, Btg1, Dynlt1c, Plekhd1, Rif1, Rora, Kat2b, Snrk, Kdm5d, Ntm, Stag1, Hccs, Zic1, Arhgap31, Cux1, Nfia, Tspan9, Calb1, Icmt, Unc5c, Neurod1, Galnt13,
Optn, Syt2, U2surp, Purb, Ptprr, Trmt9b, Gdf10, Git2, Aqp4, Pik3r3, Slc43a2, Mindy2, Zic5, Il16, Spag5, Zbtb46, Lurap1, Nfib, Glce, Reln, Washc2, Dip2b, Pax6, Inpp5a, Msi2,
Cdh7, Gpr63, Cadps2, Ctbp2, Cdc42bpg, Top2b, Gabra1, Cnksr3, Khnyn, Dcx, Dusp11, Zic2, Kcnc3, Mpp7, Sbk1, Esrrg, Pura, Pld5, Grm1, Map3k1, Mtus1, Arl4a, Marcks, Arhgef7, Phtf2,
Fnbp1, Ebf1, Btbd3, Dipk2a, Dynlt1b, Hif1a, Foxo3, Kcnip1, Lrrtm3, Cep76, Rflnb, Pkib, Strip2, Steap2, Ttll5, Peli2, Tfap2b, Zfp292, Cerk, Olfm3, Trpc3, Mmp24, Myt1, Elovl2, Paxbp1,
Mtss1, Lin7a, Pcdhgc3, Shank2, Cacng2, Kcng4, Cemip, Kitl, Fem1c, Ndst3, Fam107a, Rps6ka3, Gm42927, Dner, Cdkn1b, Eif2s3y, Akap7, Akap12, Nova1, Sox4, Smc4, Casp3, Trim67, Adam10, Tmem181b-ps,
Slc4a4, Uty, Chd7, Rnf152, Plcxd2, Nid1, Mapk6, Ackr1, Cacna1g, Nrk, Rassf4, Zic4, Galnt15, Jarid2, Nrep, Gm28661, Timp4, Dact1, Trim62, Usp3, Syt9, Astn2, Sema6a, Kif26b, Stk17b,
Nkain1, Pde3a, Sfpq, Pde5a, Cep126, Syt4, Itpr1, Grid2, Tmem181a, Sel1l3, Grid2ip, Dennd11, Ppp1r14c, Rgs8, Fut9, Ednrb, Tet1, Tbc1d4, Tmem72, Reep3, Rgl3, Etv1, Sned1, H3f3a, Neto2,
Mtcl2, Sp4, Brpf1, Igsf10, Appl2, Zfand5, Zfp266, Tprn, Asph, Alms1, Tbc1d16, Ntn1, Cadm3, Homer3, Lrp8, Adamts18, Cacna2d2, Vat1l, Camk2d, Sgpp2, LHFP, Camk4, Epb41, Plcb4, Sla,
H3f3b, Tmsb10, Ccnl1, Ablim1, Prpf38b, B3gnt5, Syt12, Ptch1, Psd2, Rgs5, Afap1l2, Fzd7, Sema3a, Fat1, Lrrc8a, Pan3, Atl2, Elavl4, Cd47, Slc22a4, Fabp7, Tmem229b, Clk1, Ptpn4, Dpp10,
Cd24a, Slc1a3, Gria4, Chn2, Unc13c, Epha3, Mtcl1, Kcnc1, Myef2, Tshz1, Stag2, Calb2, Meis1, Ddx3y, St18, Sparc, Fam184b, Dnmt3a, Eps8, Tmtc2, Zfp521, Usp6nl, Foxn2, Ntn4, Ank1

Study: GSE132684
